# Pigs dmd age muscle matched, PMC5025886 (Table2)

Organism: Homo sapiens
Source: Enrichr library Table Mining of CRISPR Studies
Set type: hits from tables of published CRISPR screens

Genes (25):
- CCT2 (chaperonin containing TCP1 subunit 2)
- CCT5 (chaperonin containing TCP1 subunit 5)
- DMD (dystrophin)
- EEF1A2 (eukaryotic translation elongation factor 1 alpha 2)
- EEF1B2 (eukaryotic translation elongation factor 1 beta 2)
- EEF1D (eukaryotic translation elongation factor 1 delta)
- EEF1G (eukaryotic translation elongation factor 1 gamma)
- EEF2 (eukaryotic translation elongation factor 2)
- FXR1 (FMR1 autosomal homolog 1)
- GAPDH (glyceraldehyde-3-phosphate dehydrogenase)
- HSP90B1 (heat shock protein 90 beta family member 1)
- JCHAIN (joining chain of multimeric IgA and IgM)
- LDHA (lactate dehydrogenase A)
- PEPD (peptidase D)
- PGM1 (phosphoglucomutase 1)
- PKM (pyruvate kinase M1/2)
- PTGES2 (prostaglandin E synthase 2)
- RPL27 (ribosomal protein L27)
- RPS10 (ribosomal protein S10)
- RPS2 (ribosomal protein S2)
- RPS4X (ribosomal protein S4 X-linked)
- RPS7 (ribosomal protein S7)
- SERPINH1 (serpin family H member 1)
- TNNC2 (troponin C2, fast skeletal type)
- TPT1 (tumor protein, translationally-controlled 1)

Study: PMC5025886
